Gene list: CPC004 PC3 24H-niclosamide-10.0
Species: Homo sapiens
Database: Enrichr library LINCS L1000 Chem Pert
Set type: genes differentially expressed after treatment with a drug or compound
Resource: https://clue.io/

Up-regulated or higher (175):
ATP2C1, COPS7A, DAG1, EPOR, CWC25, SLC29A1, CEP76, BTF3P11, NRIP3, KIF5C, FOXC2, ARMC6, ATP11A, ATXN2L, CCNA2, LEPR, AKR1C2, HNF4G, ADCY2, CNKSR1, CPD, CT62, CCDC91, RHOV, TCP11L1,
COL8A2, UNC93B1, COL1A2, CALM3, C2CD5, GRIK1, ADAMTS7, ANP32A, ATXN10, CHRNG, AASS, DDR2, NPHP4, CCDC144A, PUDP, HEXB, UGCG, SYK, ATP1A1, PLXNA1, RFPL2, CAV2, ACAP1, CDC45, CLIP1,
AP1S1, PPP1R14B, SPACA9, C11orf71, APOE, NABP1, GPR107, NOP14-AS1, GTF2F1, ACAN, COL1A1, RNASEH2A, ARID5B, TSKU, TAF1A, PRCP, DARS1, JUN, RAD50, AQP1, EMC7, ADH5, LONP2, CERS4, DPT,
LAP3, FFAR2, FOXRED2, GPATCH1, CDH3, ADCYAP1, NOS3, CRCP, PKP3, HIC2, PWP1, DAP, ALDH18A1, RFX1, CRISP1, ARHGAP35, PSMB5, SNCA, LOXL3, C5, MLEC, ZWINT, CASP1, TRAPPC3, PLS1,
HIGD1B, CBLL1, PPP2R5D, HMGA2, RAP1GAP, DNMT3L, EN1, CCL25, PLXDC1, VWA7, CCR9, CTBP1, ASPN, SRC, BAP1, FOSL2, ENTREP3, GYS1, PLSCR2, AK2, NQO2, CASP10, PODXL, IPO7, REG1CP,
CLCC1, JPT2, BEX4, SLC27A3, SPN, CCDC59, CROCC, PHKB, CORIN, CALU, FAM53C, GRIN1, ABCF2, PTK2B, DCTD, PPFIBP1, DCT, HSD17B11, CRYGB, MAP2K3, KCNK5, CALD1, COX16, ACOX3, RIMS2,
EOLA1, MPZL1, AURKB, PAX8, CBX3, CACNA1D, FZD3, COPS8, CAMKK2, ITGB3, CAPN10, ST3GAL6, OXA1L, CRBN, PMPCA, UBQLN2, ARHGAP12, DCAF10, FSCN1, MAIP1, ASRGL1, ZNF768, CASQ1, TKFC, TRAP1

Down-regulated or lower (114):
AAK1, ACSBG1, ACTR5, ADAM5, ADCK2, ADGRB1, ADGRE3, AHCYL2, ALAD, ALDH3B1, ALX4, AMD1, AMH, ANKHD1, APMAP, ARHGAP15, ARL1, ARNT, ATF4, ATG4B, ATP5PO, ATP6V1D, ATRX, AURKA, AVPR1A,
BAHD1, BCAR3, BICC1, C19orf53, C22orf31, C6orf62, CACNG1, CALML5, CAPN3, CARHSP1, CCNF, CDC14A, CDC16, CDKN2D, CELA2B, CENPC, CEP85, CEP97, CHD3, CLINT1, COLEC11, COX5B, CPNE6, CPOX, CRK,
CYP1A1, DCAKD, DDX19A, DDX3X, DHRS7B, DPY19L2P2, DSP, DYNLL1, E2F3, ELK4, EMC9, EML3, EPS15, EVA1B, EXOC2, FAM149B1, FBRS, FLAD1, FLJ11292, FXR2, GABPB1, GABRG2, GABRP, GABRR2, GLUL,
GPR161, GPRASP3, GRN, GTPBP4, GUCY1A2, H2AC4, H2AC6, HDLBP, HK3, HLA-DMA, HLA-DRA, HMGCS1, HSD17B12, HSP90AA1, HTRA1, ICMT, IKBKE, LINC01565, LPGAT1, LYRM1, MAPKAPK2, MEF2C, NRAS, PAFAH1B3, PDE4DIP,
PHGDH, PMS2P5, PRKACA, PTPRC, RNPS1, RPL39L, SATB1, SPAG7, STAT5B, THNSL1, TOR1A, TRAPPC6A, UFM1, WDR83OS
